Organism: Homo sapiens
Source: Harmonizome dataset Tahoe Therapeutics Tahoe 100M Perturbation Atlas
Set type: drug perturbation
Association: gene-drug perturbation associations by differential expression of gene following drug perturbation
Measurement: gene expression by RNA-seq

Increased expression (100):
- PM20D1 (peptidase M20 domain containing 1)
- CD55 (CD55 molecule (Cromer blood group))
- COL5A2 (collagen type V alpha 2 chain)
- DST (dystonin)
- HSPA5 (heat shock protein family A (Hsp70) member 5)
- HNRNPA2B1 (heterogeneous nuclear ribonucleoprotein A2/B1)
- ZEB2 (zinc finger E-box binding homeobox 2)
- DCBLD2 (discoidin, CUB and LCCL domain containing 2)
- RPS3 (ribosomal protein S3)
- HSP90AA1 (heat shock protein 90 alpha family class A member 1)
- DYNC1H1 (dynein cytoplasmic 1 heavy chain 1)
- PITPNC1 (phosphatidylinositol transfer protein cytoplasmic 1)
- INHBA (inhibin subunit beta A)
- BZW1 (basic leucine zipper and W2 domains 1)
- SH3KBP1 (SH3 domain containing kinase binding protein 1)
- SPTBN1 (spectrin beta, non-erythrocytic 1)
- DGKD (diacylglycerol kinase delta)
- RASSF8 (Ras association domain family member 8)
- FMNL2 (formin like 2)
- PTMA (prothymosin alpha)
- RGS2 (regulator of G protein signaling 2)
- TNFAIP3 (TNF alpha induced protein 3)
- TMSB10 (thymosin beta 10)
- HERC4 (HECT and RLD domain containing E3 ubiquitin protein ligase 4)
- KYNU (kynureninase)
- AKAP13 (A-kinase anchoring protein 13)
- HNRNPU (heterogeneous nuclear ribonucleoprotein U)
- BASP1 (brain abundant membrane attached signal protein 1)
- RPS4X (ribosomal protein S4 X-linked)
- EZR (ezrin)
- COL8A1 (collagen type VIII alpha 1 chain)
- TRIO (trio Rho guanine nucleotide exchange factor)
- AHNAK (AHNAK nucleoprotein)
- SOX4 (SRY-box transcription factor 4)
- CTIF (cap binding complex dependent translation initiation factor)
- ADARB2 (adenosine deaminase RNA specific B2 (inactive))
- NAP1L1 (nucleosome assembly protein 1 like 1)
- NUCKS1 (nuclear casein kinase and cyclin dependent kinase substrate 1)
- RPS6 (ribosomal protein S6)
- ESYT2 (extended synaptotagmin 2)
- HSP90AB1 (heat shock protein 90 alpha family class B member 1)
- TPT1 (tumor protein, translationally-controlled 1)
- PRRC2C (proline rich coiled-coil 2C)
- IFIT3 (interferon induced protein with tetratricopeptide repeats 3)
- ATP2B1 (ATPase plasma membrane Ca2+ transporting 1)
- CTBP2 (C-terminal binding protein 2)
- RPL14 (ribosomal protein L14)
- MAP7 (microtubule associated protein 7)
- MYH9 (myosin heavy chain 9)
- RPS21 (ribosomal protein S21)
- FAM107B (family with sequence similarity 107 member B)
- PDLIM5 (PDZ and LIM domain 5)
- BCAR3 (BCAR3 adaptor protein, NSP family member)
- RPL34 (ribosomal protein L34)
- ITGA2 (integrin subunit alpha 2)
- IFIH1 (interferon induced with helicase C domain 1)
- PDE10A (phosphodiesterase 10A)
- HSPD1 (heat shock protein family D (Hsp60) member 1)
- RPL26 (ribosomal protein L26)
- DNER (delta/notch like EGF repeat containing)
- HSPA8 (heat shock protein family A (Hsp70) member 8)
- BHLHE40 (basic helix-loop-helix family member e40)
- SFTPA2 (surfactant protein A2)
- RPL12 (ribosomal protein L12)
- TNFRSF19 (TNF receptor superfamily member 19)
- MAP4K4 (mitogen-activated protein kinase kinase kinase kinase 4)
- RPL35A (ribosomal protein L35a)
- HNRNPH1 (heterogeneous nuclear ribonucleoprotein H1)
- TOP1 (DNA topoisomerase I)
- MACF1 (microtubule actin crosslinking factor 1)
- SMOC1 (SPARC related modular calcium binding 1)
- PRELID2 (PRELI domain containing 2)
- MYO10 (myosin X)
- AKAP12 (A-kinase anchoring protein 12)
- EIF3A (eukaryotic translation initiation factor 3 subunit A)
- SLC2A3 (solute carrier family 2 member 3)
- CASP7 (caspase 7)
- DNAJC5 (DnaJ heat shock protein family (Hsp40) member C5)
- SLC39A8 (solute carrier family 39 member 8)
- KLF6 (KLF transcription factor 6)
- RIGI (RNA sensor RIG-I)
- ANXA1 (annexin A1)
- AGTPBP1 (ATP/GTP binding carboxypeptidase 1)
- GARS1 (glycyl-tRNA synthetase 1)
- RSL1D1 (ribosomal L1 domain containing 1)
- YWHAE (tyrosine 3-monooxygenase/tryptophan 5-monooxygenase activation protein epsilon)
- TENM2 (teneurin transmembrane protein 2)
- SLF1 (SMC5/6 complex localization factor 1)
- IQGAP1 (IQ motif containing GTPase activating protein 1)
- BDP1 (BDP1 general transcription factor IIIB subunit)
- SLC44A1 (solute carrier family 44 member 1)
- RPS19 (ribosomal protein S19)
- PPP1R15A (protein phosphatase 1 regulatory subunit 15A)
- NRIP1 (nuclear receptor interacting protein 1)
- LMO7 (LIM domain 7)
- PDIA4 (protein disulfide isomerase family A member 4)
- RPS27A (ribosomal protein S27a)
- PRKAA2 (protein kinase AMP-activated catalytic subunit alpha 2)
- ZC3H11A (zinc finger CCCH-type containing 11A)
- BRD4 (bromodomain containing 4)

Decreased expression (100):
GAPDH EFNA5 FN1 NAMPT PLCB1 NALF1 HSP90B1 TFPI2 PDE3A EEF2 AGAP1 MCL1 PSD3 DPP10 AUTS2 VIM NRCAM MFF LIMCH1 PTPN12 RBMS3 PHLDA1 ATP1B3 USP34 CDH11
PKM ADGRD1 P4HB PYGL SPOCK1 NDRG1 IMMP2L TGFBI RPS2 TMX4 SLC25A37 MYOF PDIA3 TXNRD1 NCKAP5 CDH13 SBF2 NPAS2 CADM2 AKT3 CTNND2 PDE4D CTSC BPNT2 ERO1A
GBE1 ZNF207 RPL39 RPS23 SOX6 CACNA2D3 RABGEF1 VCL GALNT15 PDE1C SAMD4A DPYD SEMA3A RPL3 FTH1 ITGB1 ACTR2 DIAPH2 MARCHF1 LAMA5 PABPC1 RPS25 EIF1 SERPINB2 IGFBP3
ABL1 NBEAL1 RPL7A NUP58 GLIS3 P4HA1 VDAC1 STARD4 MCTP1 PTGR1 MARK3 IGF2BP3 STC1 ANTXR1 TOB1 CSNK1A1 ARIH1 SSBP2 PLEKHA5 TENM3 TEAD1 BABAM2 RTN4 ADGRB3 PRKRIP1

Gene list: Goserelin (acetate)_NCI-H460
Goserelin (acetate) perturbation in NCI-H460 cell line (Tahoe Therapeutics)
